# CLINDAMYCIN-PO4

Organism: Homo sapiens
Source: Harmonizome dataset LINCS L1000 CMAP Chemical Perturbation Consensus Signatures
Set type: small molecule perturbation
Association: gene-small molecule associations by differential expression of gene following small molecule perturbation
Measurement: gene expression by L1000 assay

Increased expression (352):
NAA11, MTSS1, WDR6, ZNF253, ATF7, GABRB3, ST8SIA3, SSTR2, KIAA0319L, TBP, CRK, DACT1, STK38L, DGKI, IFNAR1, CCR4, VLDLR, ACVR2B-AS1, ZNF426, NEUROD2, PLXNA2, ETV1, ZNF528, FOXC2, KALRN,
TESPA1, MPST, INHBA, STIM1, CSF2, SCD5, IFNA10, NUP214, TMEM74B, STAT1, NDUFAF5, FLAD1, ABL1, HHIPL2, ASCL3, MRPS2, EXTL1, SSX1, DRD4, SERPINA6, NR1H2, SLC6A9, GABRG2, CRNKL1, OPHN1,
LMTK2, ATXN8OS, KCNJ3, C10orf88, SORBS2, NNT, KCNV1, HCRT, CNNM2, ARID5A, GRIA1, RALA, MAGEC2, CCR8, GRIN2A, KDM5B, NOL10, USH2A, DCUN1D4, SSX7, ESRRG, FIS1, P2RX4, GPR12, CTNNA2,
REPS2, SPDEF, GABRA5, C11orf24, MAP2, GRIN1, PCDHGA3, GPR25, OR7E24, TNR, RARS2, SMAD9, GNB5, PPP2R5E, ENDOG, CXXC4, WDR77, SNTA1, FOXRED2, LRRC8E, TSPO2, DPY19L2P2, HTRA1, ORAI3, RELN,
ZNF506, PDZRN3, EPHX1, AMELY, LAMP2, CCDC144A, KCNIP1, TINAGL1, GCM1, AUP1, VOPP1, TMBIM4, NSG2, SF3B4, HTN3, SPATA2, AVPR1A, MYH7, SCO2, APOC2, ABCG1, KRT23, GSTCD, CT55, NMBR,
SAGE1, DDX1, DGKB, IFNW1, IL17RA, TOM1, CES3, GUSBP3, LIG3, NDUFA8, GRIK4, WAS, IL3, SGCG, IL11, DNASE2, ARR3, FAM186A, RHOBTB2, SFRP4, APTX, ELAPOR1, APBA1, RAB33A, ARID3B,
TCF7L1, NFX1, SNAPC3, GLB1L, CPLANE2, RPS6KA6, NME6, CCN2, TARS2, TRIM68, GRIA4, RGSL1, RIMS2, PIGC, GPR6, HCN4, ACO2, LYZL6, IPO13, ZNF816, TMEM151B, LAMP5, B4GALNT1, MTRR, CDH7,
PPARA, DDX43, WSB1, ENTPD3, ZNF695, NDUFS7, SLC29A1, FUBP3, RNFT2, CIAPIN1, IFNA7, TESK1, PLA2G10, GLRB, HS3ST3B1, PSIP1, TTPA, XIAP, DEDD, TCTN2, UAP1L1, IFNA16, RIT2, AVP, TGFBR1,
HS3ST3A1, GRIA3, ARHGEF9, MLLT3, BMP8B, NR4A1, PDYN, RSL1D1, COQ8A, ASPH, RHOB, LRRC1, SHANK2, FH, KNL1, PHKG2, RASSF1, ZNF287, PCGF1, KYAT1, RHOT2, ZNF665, VEZT, GOLPH3, ZNF702P,
MPL, KLF13, DGKE, LCMT2, TEX11, TTC31, ASTN1, SLC66A3, MIR9-1HG, ANG, CDHR1, IL9R, HTR1B, PDE4C, THUMPD1, PTCD3, MYH4, GATM, TMEM35A, CAMKV, SPTLC3, LGALS13, TLR7, MANSC1, AQP3,
POLR2J4, BCAP29, DTX3, EDAR, SORT1, KRTAP5-9, ABCC6, ZNF710, CEACAM1, NPPB, VPS33A, TAOK3, POM121L2, TMEM8B, CALD1, TMEM47, B3GALT4, ICAM4, YTHDF1, KIF17, PCYOX1, CSTF2, MIA3, PSG9, KIF3B,
CSN3, CHIA, YWHAZ, GRM5, FGF13, HP1BP3, MYEF2, VSTM4, LRP2BP, MC3R, AAAS, ARHGAP44, PTPRN2, ITGB7, PACC1, DSCAM, IKZF1, ATP2A3, GYPE, LTK, RWDD1, CCDC33, CST2, NREP, C3,
PTPRT, SDHA, GNL3L, TM9SF3, SLC39A14, AQP5, PPFIA1, DDO, RECQL5, EPHB1, DRD2, DHX32, CAPN9, CA8, ZNF362, ZNF205-AS1, ADCY2, MTHFR, MGAT5, ZKSCAN7, HTR2C, ZSWIM1, USP2, ATP2C1, KIN,
SPOUT1, ENTPD6, PEX19, SCN1A, SLITRK2, KCNA5, DNM1L, MACO1, SOWAHC, TNFRSF4, CYLC1, CST1, SAMM50, RNF38, GDAP1, MSRB1, SCD, SCGB1D1, COL15A1, FGF12, NPAS3, EXOC3, PLAAT1, GNMT, ARAF,
NDUFS8, BCL2L13

Decreased expression (301):
CASP7, DYNC2H1, TREH, TCL1B, CEP57, PMAIP1, FMO4, PSD3, TCFL5, CYP4F2, MRE11, SASH1, NGFR, TIAM1, DCUN1D2, KCND1, RPLP0, SH3GLB1, PPIA, SLC35F2, WDR45B, FOXO1, PSMB8, RFX3, CARMIL1,
UBA5, WNT7A, HOXA1, KIR3DL1, PIKFYVE, ERO1A, ANPEP, MYL5, NAT2, COX8A, NCAPG, PLCG2, SUPV3L1, STRN, SPG21, CFDP1, STAT5B, ABHD6, ZFYVE9, LYVE1, PPT2, TCL1A, GSTZ1, MCOLN3, CRYBG2,
CCL25, TKFC, PRMT2, VPREB3, LPP, SLC52A1, NR2F1, STARD13, DYRK2, GLMN, POU3F1, ANO10, CASS4, MEOX2, GLO1, MCCC1, CYCS, P2RY10, SSH1, BEX3, JRKL, ULBP1, MDN1, SLC35E2B, P2RX3,
ZDHHC3, SDK2, BRWD1, CLDN4, TCF3, NKX6-1, AMFR, WNT3, SSTR5, SLC15A1, AGAP1, UNC93A, TUBA8, DOCK1, RGL1, POFUT2, SPRY2, ARHGAP32, HOXB6, REXO2, SLC25A36, MORC3, DMXL1, DOCK6, POLR2G,
TTC23, MCM3AP, SI, POU4F2, RAB13, CDR2L, BRD2, MME, RASAL1, TSPAN14, ZNF185, PHF21A, KRT3, FCGRT, ATM, FGF4, UBE2Z, GPNMB, POLQ, PARP11, DNAH17, QSER1, TARP, KYAT3, HOXC4,
FA2H, ERH, CCNB2, TMPRSS5, CHRNG, ITGA2B, RACK1, DIP2C, PBLD, ZNF205, MTMR9, TNFRSF1A, CYFIP1, LINC01587, RER1, MAP1LC3C, PNMT, ASIC2, PDHX, PTGER3, ATR, SLCO3A1, SCAF4, PLA2G7, CXCR4,
DEFA5, ZNF350, CANT1, UBFD1, EFNA5, DVL3, AP3B1, CDCA4, CTBS, ATP8B2, U2AF1, MOK, SFRP5, PRPH, RPS3, EPN2, HEATR1, INKA2, NKAPD1, WSB2, CD9, PLBD1, SEC14L1P1, PRPF39, NRIP2,
DFFB, RPLP1, PRKCB, ATP6V1B2, MEAK7, PSMC1, NXF3, MS4A1, SERPINB10, NMT2, CACNG5, MEP1B, C2CD2, SPAG11B, MMP19, PARD6A, SUSD5, FOLH1B, RSRC1, CRABP2, CHAT, UPK3B, PRDX6, S100B, NPHP4,
EOLA1, STX17, ZNF23, NOL9, MMP2, IVL, EXD2, MTMR4, SPANXD, NTRK1, MAVS, SPAG16, IQCE, CLBA1, CCL24, MATK, PRPF4, DTX2, CLCA1, DYRK3, ARPC1A, PAXBP1, DOHH, KITLG, MSX2,
COG4, GET1, PRND, HSD3B2, ADRB3, BTNL8, SUPT4H1, EHD1, PARVA, RAD51AP1, ZFHX3, IL13RA1, PRELID3A, FAT4, CDH8, MRNIP, ABCA6, C6orf62, CD19, LHFPL6, MYO15A, ANKRD53, TGM1, NPR1, MFSD12,
HOXB7, AGPAT4, BTBD3, CALML4, GH1, RPL31, SLC10A2, TERF2, SKP2, ATP11B, FRS2, PRKCA, NUTF2, LSM1, DLEU1, TMPRSS11E, CENPF, PCDHA2, EVI5, BACE1, TEX13B, CEP104, ZNF112, DNAAF5, SFI1,
MAGI1, CSNK1G3, FUT8, HNRNPUL1, ZNF839, STAT3, ABR, RAB11FIP2, RRP8, RPS15, PCDH1, CCT8L2, NCK2, GCGR, INTS3, NCK1, RAB8A, YEATS2, HAO2, BPY2, SETD2, TESK2, CEBPE, GIPC2, SULT1B1,
RBM25
